Set: BRD-K28082924
Species: Homo sapiens
Database: Harmonizome dataset LINCS L1000 CMAP Chemical Perturbation Consensus Signatures
Set type: small molecule perturbation
Association: gene-small molecule associations by differential expression of gene following small molecule perturbation
Measurement: gene expression by L1000 assay

Increased expression (23):
CRYGA RFC5 ZNF749 GPR85 GALR1 CYTH2 ADGRV1 GNG4 IL10 LOC202181 IL26 RARS2 PSMD9 GARNL3 FABP6 CYLC2 SLC4A10 GLRA3 TAOK3 MTNR1A TIMELESS OR2F1 PRDM13

Decreased expression (12):
FGFR2 IFRD2 KCNH4 MTA1 SFRP5 ALDOA MATK PPARA COLQ PALS1 PER3 DUSP13B
